Organism: Homo sapiens
Source: Harmonizome dataset CMAP Signatures of Differentially Expressed Genes for Small Molecules
Set type: small molecule perturbation
Association: gene-small molecule associations by differential expression of gene following small molecule perturbation
Measurement: gene expression by microarray

Increased expression (98):
MTHFR, KLF9, ANAPC13, SCUBE3, MEF2D, LRRTM2, SLC1A7, GASK1B, MAP4, SNX29P2, HOXB2, RTEL1, NFKB2, CYP2E1, PCDHA5, SLC7A7, PAX5, EGFL7, DOK4, GRK2, S100A7, MBD3, CBL, HSF2BP, COX6A2,
PILRA, LIMK1, LIF, CACNB1, SCARF1, CACNA1D, CLCN4, CFTR, GNPTAB, AHNAK, PROC, NPR1, CEND1, PTCRA, PRKAA2, GPR21, S100A8, MAPK7, CRHR2, EMP1, ELSPBP1, MAPK10, MPL, LGALS9, RPL23AP32,
SLC2A1, RIMS1, DNAJC4, PDK4, ST6GAL1, KCNN1, REM1, SIGLEC7, MYL4, TCP10L, CYP4F8, LDHB, PPIL2, HCN2, AKT3, CHRNA6, TRAV8-3, C2orf72, PPP1R15A, GNG7, AICDA, EFEMP2, PDGFB, HYAL3, ARHGAP26,
RELN, CDKN2A, ADGRG1, SLC1A1, NIPSNAP3B, ITGB3, NDST1, CCZ1, TPSG1, POSTN, PCSK6, TNFAIP2, FKBP6, ALDOB, APAF1, HRH3, CRP, SIRPA, DOP1B, FUT6, RUNX3, GABRD, TSPAN2

Decreased expression (100):
- ACTG2 (actin gamma 2, smooth muscle)
- ADCY7 (adenylate cyclase 7)
- AKR1B1 (aldo-keto reductase family 1 member B)
- ARHGEF10L (Rho guanine nucleotide exchange factor 10 like)
- ARHGEF17 (Rho guanine nucleotide exchange factor 17)
- ARRB1 (arrestin beta 1)
- BCL9 (BCL9 transcription coactivator)
- C5AR2 (complement C5a receptor 2)
- C8ORF60
- CCZ1B (CCZ1B vacuolar protein trafficking and biogenesis associated)
- CFAP44 (cilia and flagella associated protein 44)
- CGA (glycoprotein hormones, alpha polypeptide)
- CHKB (choline kinase beta)
- CILK1 (ciliogenesis associated kinase 1)
- CLDN15 (claudin 15)
- CLGN (calmegin)
- COL9A2 (collagen type IX alpha 2 chain)
- CORT (cortistatin)
- CST6 (cystatin E/M)
- CTDP1 (CTD phosphatase 1)
- DBF4B (DBF4B-CDC7 kinase regulatory subunit)
- DGKE (diacylglycerol kinase epsilon)
- DIP2A (DIP2 acetate--CoA ligase A)
- DMTN (dematin actin binding protein)
- EMID1 (EMI domain containing 1)
- ETNK2 (ethanolamine kinase 2)
- FAM110B (family with sequence similarity 110 member B)
- GLI3 (GLI family zinc finger 3)
- GPR143 (G protein-coupled receptor 143)
- GRTP1 (growth hormone regulated TBC protein 1)
- HERC6 (HECT and RLD domain containing E3 ubiquitin protein ligase family member 6)
- IFI6 (interferon alpha inducible protein 6)
- IL22 (interleukin 22)
- INCENP (inner centromere protein)
- IPO8 (importin 8)
- IRF1 (interferon regulatory factor 1)
- ITGA10 (integrin subunit alpha 10)
- JADE3 (jade family PHD finger 3)
- KANSL1L (KAT8 regulatory NSL complex subunit 1 like)
- LIG4 (DNA ligase 4)
- LRP5L (LDL receptor related protein 5 like (pseudogene))
- MAGI1 (membrane associated guanylate kinase, WW and PDZ domain containing 1)
- MAP1S (microtubule associated protein 1S)
- MAP3K1 (mitogen-activated protein kinase kinase kinase 1)
- MFSD11 (major facilitator superfamily domain containing 11)
- MXD3 (MAX dimerization protein 3)
- NCALD (neurocalcin delta)
- NDUFAF7 (NADH:ubiquinone oxidoreductase complex assembly factor 7)
- NFE2L3 (NFE2 like bZIP transcription factor 3)
- NFKBIE (NFKB inhibitor epsilon)
- NME6 (NME/NM23 nucleoside diphosphate kinase 6)
- NOD1 (nucleotide binding oligomerization domain containing 1)
- NOL10 (nucleolar protein 10)
- ODAD2 (outer dynein arm docking complex subunit 2)
- OSMR (oncostatin M receptor)
- PALS2 (protein associated with LIN7 2, MAGUK p55 family member)
- PCOTH (prostate and testis expressed opposite C1QTNF9B and MIPEP)
- PDE12 (phosphodiesterase 12)
- PDK2 (pyruvate dehydrogenase kinase 2)
- PER3 (period circadian regulator 3)
- PHLDA3 (pleckstrin homology like domain family A member 3)
- PKN1 (protein kinase N1)
- PLD2 (phospholipase D2)
- POMT2 (protein O-mannosyltransferase 2)
- PRKCE (protein kinase C epsilon)
- RAB30 (RAB30, member RAS oncogene family)
- RBL1 (RB transcriptional corepressor like 1)
- RBM19 (RNA binding motif protein 19)
- RHOBTB1 (Rho related BTB domain containing 1)
- RIN1 (Ras and Rab interactor 1)
- RNASEL (ribonuclease L)
- SCD5 (stearoyl-CoA desaturase 5)
- SEMA4D (semaphorin 4D)
- SETD1A (SET domain containing 1A, histone lysine methyltransferase)
- SIX1 (SIX homeobox 1)
- SKI (SKI proto-oncogene)
- SLC44A1 (solute carrier family 44 member 1)
- SLC68A1 (solute carrier family 68 member 1)
- SMIM14 (small integral membrane protein 14)
- SMPD2 (sphingomyelin phosphodiesterase 2)
- SREK1IP1 (SREK1 interacting protein 1)
- STEAP1 (STEAP family member 1)
- STEAP4 (STEAP4 metalloreductase)
- STRA6 (signaling receptor and transporter of retinol STRA6)
- TAP1 (transporter 1, ATP binding cassette subfamily B member)
- TDRD1 (tudor domain containing 1)
- TGFB1I1 (transforming growth factor beta 1 induced transcript 1)
- TLN1 (talin 1)
- TMEM120B (transmembrane protein 120B)
- TMEM242 (transmembrane protein 242)
- TMEM254 (transmembrane protein 254)
- TNFRSF14 (TNF receptor superfamily member 14)
- TRPV6 (transient receptor potential cation channel subfamily V member 6)
- TUBG2 (tubulin gamma 2)
- VASH2 (vasohibin 2)
- VPS39 (VPS39 subunit of HOPS complex)
- ZFP69B (ZFP69 zinc finger protein B)
- ZKSCAN3 (zinc finger with KRAB and SCAN domains 3)
- ZNF254 (zinc finger protein 254)
- ZNF324 (zinc finger protein 324)

Gene list: budesonide-5431
